VRK1 knockdown 96h HCC515
Homo sapiens, Enrichr library L1000 Kinase and GPCR Perturbations

Set type: genes differentially expressed after knockdown, knockout, mutation or overexpression of the named gene
Resource: https://clue.io/

Up-regulated or higher (300):
VENTXP1, KEAP1, TLX2, NDUFAF7, KIF25-AS1, AP5Z1, OTOR, SARDH, PADI4, ZNF324B, PCDHA2, HCN2, NOL10, RBMXL2, GLP2R, ZNF556, GEMIN8, RAB5B, SIRT4, CDX2, USP49, FGF3, ZKSCAN4, TUB, ADRA2C,
DYRK1B, RPL6, LATS1, TNP2, STK38, ACOT11, LFNG, IRGC, MAGEB3, ZNF518A, ALPI, WNT6, OR3A2, PMS2P4, GRTP1, PRICKLE3, TFIP11, AKAP5, PRDM8, KHDC4, GUCY2C, NR2C1, CDADC1, ATP1B4, H1-1,
AFDN, CDH20, SCNN1D, VPS50, TEX11, PLSCR2, CRYBA1, LOC100131298, AKIRIN2-AS1, ZNF362, XYLB, BLZF1, COLQ, DBT, ZSCAN2, THAP9, PRKX, ST8SIA2, TARS2, LOC100506162, IDE, SLC28A2, ENOX2, ACTR8, CTSD,
CHRNA4, SLC9A2, ZNF132, CACNA1E, ZNF771, CCT8, COQ8B, MYH7B, ZNF484, HIC1, UBR2, PSORS1C1, HS3ST3B1, MZF1, NBR2, CLTCL1, HOXD12, CARF, HYDIN, OMP, TBX10, GRM7, RRN3P1, OR1F2P, MINDY2,
KCNQ4, PDGFB, POU3F4, SIRT5, CLCN7, OR7E19P, HEXA-AS1, MOCS3, PPY2P, ETV2, NEUROG3, BET1L, TNFAIP3, GRIP1, CRYGC, LLPH, NCLN, ELP6, PIK3C2B, RARS2, NEU2, ATM, MPL, SPATA6L, PPP1R2C,
HDAC6, SSTR5, LINC00474, IBA57, DUX4L8, FLJ11292, ZNF157, PRDM16, LY6G6E, DHX34, PFDN6, TRPC5, DDR1-DT, PIWIL2, PEX16, OR10H2, OTUD7B, GPR135, ZPR1P1, CNGB1, RRAGB, VPS53, ZNF614, PHAF1, HOOK2,
CROCCP3, KNL1, CHRNB3, LDHAL6B, BPNT1, PRKACG, EPB41L4A, DHRS12, IDUA, RPL23AP53, RBPJL, MUSK, CRACDL, CAPN5, KIR3DX1, HNF4G, CCDC22, ZFP2, SELL, ARNT2, LBX1, TRPC3, EXOC7, CEMP1, RBBP9,
NFKBIL1, NOL7, WNT1, GRIK4, TSPY1, GNAT1, PLEKHH3, DNAJC28, EPB41L4A-DT, GAGE1, FARS2, DRD4, CC2D1A, TIGD6, GPR25, OPRM1, MYO7B, DENND6B, SGCB, ANKRD40CL, SOX1, C10orf95, CCDC40, CYP2A7P1, MCF2L-AS1,
UNC5C, LRRC3, SAA3P, JPH2, LOC145678, MAP2K7, MYRF, HS6ST1, NTN3, SPPL2B, KRT18, PYGO1, HOXD3, ACHE, SCAND2P, RAPSN, TEP1, ARSD, OTOF, FABP2, RASSF7, PRKN, MYF5, MAPKAPK5, GTPBP10,
MYCNOS, SMAD6, C22orf46P, RSPH6A, KCNH4, FBXL18, DGCR6L, RXRB, HTR7P1, CCT8L2, RUNX2, KRT12, ADRA1D, FOLR3, PNPLA2, RNFT1, H4C7, SCN4A, PTCH2, SCRN3, PDE11A, LMF2, RPL7, SRF, LRIT1,
TMEM238L, SHH, SLC18A3, CACFD1, TEF, RAB40AL, KCNH6, COQ8A, PPP1R37, TTTY2, NOP14-AS1, RPS20, HES2, PNLIPRP2, RPS6, LOC100130741, F2RL3, FZD9, HYAL3, ZNF224, HIF3A, ATF7, ATP2B3, MAPK4, EHMT2,
MTRF1L, OSBPL7, TAOK2, PLA2G2F, ATXN3, SMG6, FAM186A, ZNF549, FGF8, IMPG2, ZNF33B, ABI2, TP53AIP1, TBX1, ZNF442, USP22, ABCD1, GJA9, CAPN10, ZNF44, C5AR2, GADD45GIP1, DOCK9, RASAL2, RECQL5

Down-regulated or lower (300):
ACBD3 ACRV1 ADAM18 ADAM19 ADAMTS13 ADAMTSL4 AKAP6 ALKBH1 ANGEL2 ANXA2 AOC2 APAF1 ARID1A ARSF ATAD5 ATP8B2 BCL9 BIRC5 BUB1 C13ORF41 C14ORF56 C6orf15 CAPZB CCDC9 CCNA2
CCNF CD101 CDC25C CDCA8 CDK13 CDKL5 CENPF CENPO CEP72 CFAP74 CHAF1B CHAT CHRM2 CHRNA6 CHST10 CIITA CLDN11 CNTFR COPS7A CRCP CRHR2 CRYBG2 CXCR3 CYP2U1 DCAF13
DCTD DDX47 DEF6 DIAPH3 DMC1 DNAJC9 DPY19L1 DRP2 DTL DTNB DUS2 DUSP14 EGOT EGR1 ELAC2 EMC1 EPB41L2 ERCC6L ERICH1 EXO1 EYA3 EZH2 FAM76A FANCA FANCI
FBXO21 FGF16 FGF23 FLJ20712 FOXE3 FOXM1 FOXN1 FRMD8 FSHR FSTL4 GAD2 GDF15 GEMIN4 GEMIN7 GFM1 GGA2 GGTLC2 GJB5 GLRX GMEB1 GRM6 GSK3A GSTCD GTSE1 H2AC4
H3-4 HCFC1 HECW1 HERC3 HJURP HLA-DOA HLA-DRB6 HMGXB3 HRH3 HTR6 HUWE1 IAPP ICMT ID2B IFNA21 IFNA7 IFNAR2 IKZF2 IL12A IL21 IL22 IL33R INCENP INPP1 INPP5B
INPP5K ITPK1 JAK3 KCNQ3 KIF18B KIF2C KIF5A KIR2DL1 KIR2DL3 KIR2DS5 KLF8 KLHL25 KLK13 KRT35 KRTAP5-8 KSR1 LILRA1 LINC00339 LMAN1L LOC100127972 LOC100134713 LOC100287483 LOC100506571 LOC157562 LOC440792
LOC730227 LOC79999 LRRC47 LSM5 LUC7L2 MAS1 MASP1 MATN1 MECR MED8 MKI67 MOGAT2 MR1 MRPL20 MTF1 MTMR10 MUC8 MYBBP1A MYO19 NAA11 NCAPH NCAPH2 NCKIPSD NDUFAF5 NEIL3
NEK1 NEK2 NFKBIB NRF1 NRG1 NRXN1 NSUN7 NTNG1 NUP188 NUP88 OCLM OR12D2 OR5I1 OR6A2 OR7A10 OR7A17 OR7C1 OR7C2 ORC5 PACC1 PANK2 PANK4 PCGF1 PCMT1 PLEKHM1
PLK4 POLG POLQ POP7 PPP5C PRAMEF12 PRKAG2 PRKCE PRR3 PSD4 PSMC3IP PSMD2 PTPN22 PVT1 PYHIN1 QSER1 QTMAN RAB7A RAD51 RAN RBFA RFC4 RGSL1 RHO RIN3
RNASEH2B RNPEP RNPS1 RPA1 RPA4 RPAP1 RPL10 RPL39L RRM2 RTEL1 S100A5 SAE1 SART3 SEC13 SENP3 SENP5 SF3B3 SH3GL1 SLC12A4 SLC19A4P SLC5A4 SLC5A7 SLC66A3 SLC67A1-AS SLITRK2
SMARCD2 SMO SNRNP40 SP2 SPR SS18L2 STARD7 STEAP1B STOML1 SUMO4 SZRD1 TAAR2 TADA3 TAF1 TAF6 TAS2R13 TAS2R14 TAS2R4 TAT TBL2 TBXT TCF20 TERF2IP THAP11 TIMELESS
TMCO1 TMPO TMSB4Y TNIP3 TP53BP2 TRADD TROAP TTC21B TUBA1B TUBB6 TYMS U2AF2 ULBP1 URGCP USP29 VAPB VPS13D VPS33B WDR4 WDR62 ZIC4 ZNF280B ZNF507 ZNF839 ZP2
